Organism: Homo sapiens
Source: Enrichr library LINCS L1000 Chem Pert
Set type: genes differentially expressed after treatment with a drug or compound
Resource: https://clue.io/

Up-regulated or higher (78):
- ACAA2 (acetyl-CoA acyltransferase 2)
- ACAD8 (acyl-CoA dehydrogenase family member 8)
- ACSBG1 (acyl-CoA synthetase bubblegum family member 1)
- ADAM17 (ADAM metallopeptidase domain 17)
- AHCYL2 (adenosylhomocysteinase like 2)
- AIMP2 (aminoacyl tRNA synthetase complex interacting multifunctional protein 2)
- ANXA11 (annexin A11)
- API5 (apoptosis inhibitor 5)
- APOE (apolipoprotein E)
- ARHGAP25 (Rho GTPase activating protein 25)
- ARHGEF10 (Rho guanine nucleotide exchange factor 10)
- ARHGEF17 (Rho guanine nucleotide exchange factor 17)
- ARIH1 (ariadne RBR E3 ubiquitin protein ligase 1)
- ATP2B3 (ATPase plasma membrane Ca2+ transporting 3)
- ATRAID (all-trans retinoic acid induced differentiation factor)
- BCL7C (BAF chromatin remodeling complex subunit BCL7C)
- BCLAF1 (BCL2 associated transcription factor 1)
- BET1 (Bet1 golgi vesicular membrane trafficking protein)
- BMP10 (bone morphogenetic protein 10)
- C1orf35 (chromosome 1 open reading frame 35)
- CA3 (carbonic anhydrase 3)
- CACNA1C (calcium voltage-gated channel subunit alpha1 C)
- CACNA2D2 (calcium voltage-gated channel auxiliary subunit alpha2delta 2)
- CAPN10 (calpain 10)
- CCND2 (cyclin D2)
- CDX4 (caudal type homeobox 4)
- CHD8 (chromodomain helicase DNA binding protein 8)
- CHRNA4 (cholinergic receptor nicotinic alpha 4 subunit)
- CLDN15 (claudin 15)
- CLDN7 (claudin 7)
- COL2A1 (collagen type II alpha 1 chain)
- CREBL2 (cAMP responsive element binding protein like 2)
- CROCCP3 (CROCC pseudogene 3)
- CYP51A1 (cytochrome P450 family 51 subfamily A member 1)
- DECR2 (2,4-dienoyl-CoA reductase 2)
- DMWD (DM1 locus, WD repeat containing)
- DRAM1 (DNA damage regulated autophagy modulator 1)
- DTNA (dystrobrevin alpha)
- DYRK2 (dual specificity tyrosine phosphorylation regulated kinase 2)
- EDEM3 (ER degradation enhancing alpha-mannosidase like protein 3)
- EI24 (EI24 autophagy associated transmembrane protein)
- EIF5A (eukaryotic translation initiation factor 5A)
- EPOR (erythropoietin receptor)
- FAM234B (family with sequence similarity 234 member B)
- FDFT1 (farnesyl-diphosphate farnesyltransferase 1)
- HAVCR1 (hepatitis A virus cellular receptor 1)
- HSP90B1 (heat shock protein 90 beta family member 1)
- HTR5A (5-hydroxytryptamine receptor 5A)
- IQCC (IQ motif containing C)
- ISG20 (interferon stimulated exonuclease gene 20)
- ITGA2B (integrin subunit alpha 2b)
- LDB3 (LIM domain binding 3)
- LINC00574 (long independently transcribed non-coding RNA 574)
- LSM5 (LSM5 homolog, U6 small nuclear RNA and mRNA degradation associated)
- LSM7 (LSM7 homolog, U6 small nuclear RNA and mRNA degradation associated)
- NUP98 (nucleoporin 98 and 96 precursor)
- OLFML2B (olfactomedin like 2B)
- OXCT1 (3-oxoacid CoA-transferase 1)
- PIGB (phosphatidylinositol glycan anchor biosynthesis class B)
- PNP (purine nucleoside phosphorylase)
- PPP2R3C (protein phosphatase 2 regulatory subunit B''gamma)
- RAD50 (RAD50 double strand break repair protein)
- RPN1 (ribophorin I)
- SGF29 (SAGA complex associated factor 29)
- SH3BP5 (SH3 domain binding protein 5)
- SLC14A2 (solute carrier family 14 member 2)
- SMARCD2 (SWI/SNF related BAF chromatin remodeling complex subunit D2)
- SPDL1 (spindle apparatus coiled-coil protein 1)
- TAF1A (TATA-box binding protein associated factor, RNA polymerase I subunit A)
- TM4SF5 (transmembrane 4 L six family member 5)
- ZNF93 (zinc finger protein 93)
- ZNHIT1 (zinc finger HIT-type containing 1)
- ZPBP (zona pellucida binding protein)
- ZRSR2 (zinc finger CCCH-type, RNA binding motif and serine/arginine rich 2)
- ZSCAN12 (zinc finger and SCAN domain containing 12)
- ZSCAN16 (zinc finger and SCAN domain containing 16)
- ZYX (zyxin)
- ZZEF1 (zinc finger ZZ-type and EF-hand domain containing 1)

Down-regulated or lower (76):
CASKIN2, CLN3, PIP4K2B, DHX9, CNOT4, ANXA3, CD6, FLJ42627, TG, BCL6, ASGR2, CDK11A, CES3, CALCRL, ERBB2, CDC42EP1, CALM1, ACOX3, EGFR, CALR, CD81, CLEC5A, IQGAP1, GHRHR, CLTC,
DUSP3, ANKRD2, ARL1, ETF1, CDC14A, LAGE3, ARRB2, COPB2, CD3G, ZNF586, ARHGAP35, FOLH1, ALDOC, ATP8B4, TM9SF3, ALDH7A1, SYPL1, LRRC41, NRSN2, ERGIC3, PMS2P3, PSME2, MNAT1, CAMSAP1, WIPF2,
CLDN11, BNC2, TOPBP1, KIF14, CALU, ACTB, LARP1, CDKN1A, ADAMTS7, MYL9, ZNF451, DNAJA2, BRCA2, EP300, CDK4, CDK16, LSR, CDT1, PGGHG, DET1, DICER1, RBM15B, AMD1, FMO2, BZW1,
RAB27A

Set: CPC015 MCF7 24H-albendazole-10.0
